Organism: Homo sapiens
Source: Enrichr library LINCS L1000 Chem Pert
Set type: genes differentially expressed after treatment with a drug or compound
Resource: https://clue.io/

Up-regulated or higher (8):
- HNRNPA3 (heterogeneous nuclear ribonucleoprotein A3)
- MYDGF (myeloid derived growth factor)
- MSX1 (msh homeobox 1)
- DYRK2 (dual specificity tyrosine phosphorylation regulated kinase 2)
- ZNF821 (zinc finger protein 821)
- ABCA1 (ATP binding cassette subfamily A member 1)
- ERC2-IT1 (ERC2 intronic transcript 1)
- CPNE3 (copine 3)

Down-regulated or lower (16):
- NR4A3 (nuclear receptor subfamily 4 group A member 3)
- EHBP1 (EH domain binding protein 1)
- SESN1 (sestrin 1)
- ZNF768 (zinc finger protein 768)
- LYRM1 (LYR motif containing 1)
- CORIN (corin, serine peptidase)
- NALF2 (NALCN channel auxiliary factor 2)
- XPNPEP1 (X-prolyl aminopeptidase 1)
- CTSE (cathepsin E)
- PKIG (cAMP-dependent protein kinase inhibitor gamma)
- HNRNPH2 (heterogeneous nuclear ribonucleoprotein H2)
- CRBN (cereblon)
- GPR161 (G protein-coupled receptor 161)
- BCKDK (branched chain keto acid dehydrogenase kinase)
- PCM1 (pericentriolar material 1)
- GNA11 (G protein subunit alpha 11)

Set: CPC008 VCAP 6H-BRD-K16940042-10.0
